Gene set: BRD-K62374815
Species: Homo sapiens
Database: Harmonizome dataset LINCS L1000 CMAP Chemical Perturbation Consensus Signatures
Set type: small molecule perturbation
Association: gene-small molecule associations by differential expression of gene following small molecule perturbation
Measurement: gene expression by L1000 assay

Increased expression (84):
ZDHHC6 SCRN1 MYOZ3 AMPD1 FNDC11 TLR6 RAB8B PCDHA3 TSNAXIP1 PRY CADM3-AS1 ADH1C CHRM4 TSPAN14 KCNJ1 RCVRN TSPO2 CACNA1H LXN SLN IL12RB1 PROM1 ACSL5 ACR MTHFR
DRD2 BMP10 FRMD1 FCGR2B TEK NPHS2 NLRP2 OR6A2 CD300A PCDHGA9 CD40 TMC5 MYH2 MYH7 LYVE1 MYL3 MCUB RAP2A LY96 TCF21 ZFAND6 PODXL MYOM1 MGAT2 IFIT2
ESR2 MYL4 OVOL2 SYNPO2L SPSB1 SRRD GPR137 PIK3CA DPEP1 ECE2 ATP4A FLRT1 IFT27 PCDH12 FUT3 IL33 KLF1 ADGRL4 CXCL11 DENND6B VGLL1 CHRM2 SLC24A2 H2AP PGAP4
GHR MSR1 CFAP46 PCDHGA10 CCL15 ATP2A1 AKR7A3 DOCK4 GIMAP6

Decreased expression (92):
- FASTKD5 (FASTK mitochondrial RNA regulator 5)
- SYNGR3 (synaptogyrin 3)
- MMP13 (matrix metallopeptidase 13)
- CYTH3 (cytohesin 3)
- RBM4 (RNA binding motif protein 4)
- XIC (X chromosome inactivation center)
- POLR1F (RNA polymerase I subunit F)
- HECW1 (HECT, C2 and WW domain containing E3 ubiquitin protein ligase 1)
- BBS7 (Bardet-Biedl syndrome 7)
- PGAM1 (phosphoglycerate mutase 1)
- MTR (5-methyltetrahydrofolate-homocysteine methyltransferase)
- RFPL1S (RFPL1 antisense RNA 1)
- MAVS (mitochondrial antiviral signaling protein)
- POLR3F (RNA polymerase III subunit F)
- RFXAP (regulatory factor X associated protein)
- DNA2 (DNA replication helicase/nuclease 2)
- MRPL36 (mitochondrial ribosomal protein L36)
- CSNK2A1 (casein kinase 2 alpha 1)
- ELAVL2 (ELAV like RNA binding protein 2)
- CLSTN3 (calsyntenin 3)
- GUF1 (GTP binding elongation factor GUF1)
- SMIM2 (small integral membrane protein 2)
- EBLN2 (endogenous Bornavirus like nucleoprotein 2)
- KIF14 (kinesin family member 14)
- SCAI (suppressor of cancer cell invasion)
- SNHG3 (small nucleolar RNA host gene 3)
- MATN3 (matrilin 3)
- RSF1 (remodeling and spacing factor 1)
- ZMYM5 (zinc finger MYM-type containing 5)
- TXLNG (taxilin gamma)
- RABL6 (RAB, member RAS oncogene family like 6)
- CDH12 (cadherin 12)
- NFATC3 (nuclear factor of activated T cells 3)
- STX17 (syntaxin 17)
- EMSY (EMSY transcriptional repressor, BRCA2 interacting)
- LEF1 (lymphoid enhancer binding factor 1)
- CRH (corticotropin releasing hormone)
- NRXN3 (neurexin 3)
- MAGEA4 (MAGE family member A4)
- ATP11A (ATPase phospholipid transporting 11A)
- PSG2 (pregnancy specific beta-1-glycoprotein 2)
- DLG4 (discs large MAGUK scaffold protein 4)
- CHEK1 (checkpoint kinase 1)
- ZMYM6 (zinc finger MYM-type containing 6)
- ASXL1 (ASXL transcriptional regulator 1)
- CPAP (centrosome assembly and centriole elongation protein)
- DGKE (diacylglycerol kinase epsilon)
- RASSF8 (Ras association domain family member 8)
- NARS2 (asparaginyl-tRNA synthetase 2, mitochondrial)
- ATAD5 (ATPase family AAA domain containing 5)
- CNPY3 (canopy FGF signaling regulator 3)
- VIP (vasoactive intestinal peptide)
- PSME1 (proteasome activator subunit 1)
- MTSS2 (MTSS I-BAR domain containing 2)
- CENPI (centromere protein I)
- HABP4 (hyaluronan binding protein 4)
- CLNS1A (chloride nucleotide-sensitive channel 1A)
- METTL16 (methyltransferase 16, RNA N6-adenosine)
- CST3 (cystatin C)
- EXOC6B (exocyst complex component 6B)
- PYGL (glycogen phosphorylase L)
- HJURP (Holliday junction recognition protein)
- TPX2 (TPX2 microtubule nucleation factor)
- SBNO1 (strawberry notch homolog 1)
- MCF2L2 (MCF.2 cell line derived transforming sequence-like 2)
- GTPBP10 (GTP binding protein 10)
- BRCA2 (BRCA2 DNA repair associated)
- CCDC144A (coiled-coil domain containing 144A)
- KCNV1 (potassium voltage-gated channel modifier subfamily V member 1)
- HTR2A (5-hydroxytryptamine receptor 2A)
- FGF12 (fibroblast growth factor 12)
- ABI2 (abl interactor 2)
- KCNA4 (potassium voltage-gated channel subfamily A member 4)
- HHLA2 (HHLA2 member of B7 family)
- MAGEA11 (MAGE family member A11)
- ROS1 (ROS proto-oncogene 1, receptor tyrosine kinase)
- PMCH (pro-melanin concentrating hormone)
- PPP4R3B (protein phosphatase 4 regulatory subunit 3B)
- NFATC2IP (nuclear factor of activated T cells 2 interacting protein)
- SFRP5 (secreted frizzled related protein 5)
- RFWD3 (ring finger and WD repeat domain 3)
- C5AR2 (complement C5a receptor 2)
- BRINP2 (BMP/retinoic acid inducible neural specific 2)
- NIN (ninein)
- ELANE (elastase, neutrophil expressed)
- LCOR (ligand dependent nuclear receptor corepressor)
- KRTAP1-3 (keratin associated protein 1-3)
- CACNB2 (calcium voltage-gated channel auxiliary subunit beta 2)
- ANKRD26 (ankyrin repeat domain 26)
- SCAF4 (SR-related CTD associated factor 4)
- KCNK2 (potassium two pore domain channel subfamily K member 2)
- UTP3 (UTP3 small subunit processome component)
